Set: USP32
Organism: Homo sapiens
Source: Harmonizome dataset CM4AI KOLF21J CRISPRi Gene Perturbation Atlas
Set type: gene perturbation
Association: gene-gene perturbation associations by differential expression of gene A following perturbation of gene B
Measurement: gene expression by RNA-seq
ubiquitin specific peptidase 32.  (NCBI Entrez Gene Database, 84669)

Increased expression (255):
OR9Q1, C22orf23, TMPRSS6, A1CF, LRRC38, TRPM5, APOL6, SPATA9, PIWIL3, DCDC2B, C1QTNF7, HSD17B1, ACTL10, RLBP1, ZBTB42, CDHR4, SERPINE3, XAF1, CCDC38, GDNF, SHD, CASQ1, PLA2G5, IL18R1, NPAP1,
LDHC, MUC5B, C9orf152, PRR29, PEAR1, TRAF3IP3, LOC105378220, UGT1A8, BTN1A1, ZNF503, IYD, SCGN, DNAH2, LIPH, OR6J1, GYS2, PGAM4, SLC30A4, OPRL1, TNFSF18, IDUA, HBZ, NCCRP1, B3GNT6, F2,
KCNE2, RGPD3, MPO, JCHAIN, MYO1A, OR1L6, MYO1G, HMX1, RAPSN, SUSD2, GIMAP4, TRIM42, MLNR, CIROZ, CES4A, RAG2, FKBP6, TRAPPC3L, MGAT4D, SPATA31C1, SPRR2G, TMPRSS3, ARMCX5-GPRASP2, TBX10, ERVW-1,
SELP, CFAP65, LRRC8C-DT, SMIM31, MYMK, IQCN, CFAP299, PPDPFL, CCDC187, MSANTD5, CBLIF, MYOCOS, SDR16C5, DLK1, TMEM119, OR2A5, TBX20, USH1G, PIGZ, CFHR3, TPBGL, GPR75, COL20A1, SPOCK2, DNAJC5G,
FAM90A11, IZUMO4, PCDHA3, TAS1R1, NPFF, MYOC, OR2L5, APOBEC4, SLC45A2, OR2A12, LIX1, ZBTB16, DEFB1, NR1H4, LHX1, WFDC6, TEKT5, PDZRN4, BATF2, OR56A3, PTGDS, CATIP, LPAR5, TEX12, CHRNA6,
ARL13A, ZC3H12D, ALDH3A1, DMRT1, B4GALNT1, SLC7A4, NOG, COX7B2, SPRN, MKRN3, EFCAB3, LCT, HAVCR1, OPRK1, SUPT20HL1, PKDREJ, NIPAL4, RSAD2, KCNK7, TAF7L, TMEM132D, PGK2, VAX1, SMIM22, C2CD4A,
DCAF8L2, CARNS1, LEP, ANGPTL3, KCNK18, SHISA3, RP1, OR51I2, PPP1R27, DEFB123, DRC7, IRX4, GOLGA8K, GOLGA8T, NR2F2, SMCO3, SMCO1, SIDT1, IL23R, PHOX2A, GBX2, LAMB3, DLX3, SLITRK1, TMEM31,
LST1, LHX2, DCT, CYP2D6, RBBP8NL, PTCRA, TTC36, CCNO, GFY, OPTC, GRAPL, POU4F1, CCDC60, FN1, CACNA1F, PTTG1, IRF9, ANKRD61, OFD1, ZEB2, FAM47E, TMEM100, NPHP4, ATG3, VPS33B,
SMAD2, SLC9A6, RNF44, MRPL41, KLB, MMP3, ZNF365, LINC02560, ANAPC2, NPNT, SREBF1, SPDYE2B, AK8, APOBEC3F, ZNF74, TMEM45A, HNRNPA0, SCLY, DDAH2, NUTM2G, PPP2R1A, PLEKHB2, SUN2, CBLL1, ZNF33B,
B4GALT6, STXBP6, ZNF566, ZNF212, LTN1, RHBDF1, PACSIN2, MED22, CCT4, SELENBP1, NLRC5, UBE2H, ST8SIA1, GABPA, ZYG11B, TMEM201, TSC22D4, SLC30A3, GID8, USP22, MAP6, TDRD1, TRPC1, ACTR3B, SHF,
KNOP1, EPAS1, TRAF3, SVBP, GLCCI1

Decreased expression (94):
NBPF8, CCDC81, FSD2, NTF4, FMO1, GRAMD2A, NOXRED1, VSTM2A, CSMD1, NUTM2A, GPR22, CRX, TGM6, FAM181B, CD38, SULT6B1, HES4, CBY2, CLDN14, LDB3, SIM1, NDP, GDF6, PABPC1L2A, ARMC12,
MPPED1, UPK3B, SLC26A4, IHO1, NPM2, TMEM238L, KLF4, TP63, CDH26, CFAP61, TRIB3, USP32, ALKBH8, BMP1, HPGD, AURKB, XKR8, SCN1B, QSOX2, VPS13C, FANCD2OS, ATG12, ALG11, GABRE, CHRAC1,
METTL18, OPRD1, PACRG, C3orf52, PMFBP1, SPRYD3, ITGAV, MEX3A, SEC11A, CXCL6, NOP53, TMUB2, KLHL26, BBOF1, CTBP2, BAAT, RAB5IF, ARL6IP1, SCMH1, ZNF385D, EAF2, FBXO38, RBM28, ADCY3, ZFP62,
MYRIP, MAP3K12, COQ9, CD151, NOVA1, CTU1, PAPSS1, DNAJC14, SPEG, PPIC, VTA1, CD83, USP34, CIT, H6PD, CDH24, RERG, HCFC1R1, MRPS30
